# CTPS1

Organism: Homo sapiens
Source: Harmonizome dataset LINCS L1000 CMAP CRISPR Knockout Consensus Signatures
Set type: gene perturbation
Association: gene-gene associations by differential expression of gene A following perturbation of gene B
Measurement: gene expression by L1000 assay

CTP synthase 1. This gene encodes an enzyme responsible for the catalytic conversion of UTP (uridine triphosphate) to CTP (cytidine triphospate). This reaction is an important step in the biosynthesis of phospholipids and nucleic acids. Activity of this proten is important in the immune system, and loss of function of this gene has been associated with immunodeficiency. Alternative splicing results in multiple transcript variants. [provided by RefSeq, Jul 2014] (NCBI Entrez Gene Database, 1503)

Increased expression (250):
CHP1, XIC, NFKBIE, ENC1, GNAS, DPYSL3, GSN, GOLM1, CILP, SRSF1, MYH11, DAPK1, PTGIS, EGR2, SPINK2, SIRT3, GAS1, PCNA, NEAT1, HSD17B2, PHACTR2, FHL1, MDFIC, SCARB2, COL5A2,
TFPI, ZNF589, EIF5A, DMD, RDX, ID4, NFIB, HACD3, HMGCS1, SLC16A1, PCLAF, FILIP1L, FABP7, ZNF91, TMT1A, IFRD2, SORBS1, ID1, RHOBTB3, TMEM135, OSMR, BTBD3, PDLIM3, PITX1, PEG3,
GATM, SNX7, SFRP1, CPE, SOBP, MGP, MSANTD2, MYL2, SOX11, HOPX, MPZL2, PLCXD1, S100A10, TCF4, DPYD, TNC, CBX6, C7, PMP22, NR2F1, FN1, TTN, CALD1, HS3ST1, B4GALT1,
RCN2, NLRP2, NHERF1, ZNF264, BEX3, ACTA1, MAOB, IGF2BP3, CARHSP1, PLN, SCAMP1, C1R, GPNMB, PRKAR2A, ACTG2, TOX, PAX6, H1-0, CDS1, TAGLN, AKR1B10, PTGER4, TYMS, SLN, WT1,
ABHD2, GASK1B, RAD23B, OGN, ZFPM2, NELL1, CRYAB, RUFY3, TLE4, TRAM1, PTN, MB, AHR, MEF2C, RGS13, PRKDC, C1RL, FNBP1, ITM2A, EMP1, PCYOX1, PDZD2, CP, TLR4, COL3A1,
A2M, IL32, TSPAN5, CRYBG1, TIA1, WWTR1, SHMT1, AP1S1, OBSL1, C3, PRKCB, PAFAH1B1, ARHGEF3, PDLIM5, SLC9D1, PRKD3, MAF, GOLGA8A, SLC1A3, PLXNB1, NR2F2, DHFR, KIF14, DPP8, RASA4,
EPAS1, PEA15, GUSBP3, SCD, PPP2R1B, CES1, ARMC1, ADNP, EGFR, MTMR11, TMEM70, CD14, ASPH, DHRS2, TRPS1, CHRDL1, PGBD5, SPRR3, MLXIP, RBPMS, DLD, KRT18, B4GALT5, TFDP1, SPIN1,
SKP2, MCM4, FZD4, ADAM10, ARHGEF40, CLIP3, SYNE2, TMEM259, TBL1X, MMP2, IGF1, ASAP1, POSTN, CBS, DLAT, YWHAB, NDFIP1, NOTCH2, DENND4C, NPR3, FKBP5, CCNB1, ABHD6, SMPX, ARHGAP44,
NCAPD3, MYL1, RNFT1, ACTB, TM4SF1, PAPSS2, ACAD8, OSBPL10, NIBAN1, DSC2, ADO, MCL1, SIRPA, BCL6, CADM1, ADH1B, COQ8A, GSTA1, SEMA6A, C1QA, PRKCA, NACC2, IQGAP2, ADGRL2, SPRING1,
EXOC5, ASPN, TUBGCP4, KIF20A, SLBP, CKM, SLC35E1, KLHL41, MAFB, SSR3, ALB, PDGFC, TM6SF1, ZMYND11, CD164, PNMA2, CLIP1, ALDH1A3, GDE1, PLA2G2A, ZW10, DIXDC1, NCOA3, FMO2, CBX1

Decreased expression (250):
RPS4Y1, ADI1, CXCL8, JCHAIN, PRAME, PPBP, CXCL5, CNPY3, CCL20, SRGN, HSPA2, NEFH, S100A8, SDC1, IFI27, TFF1, IFI6, GJA1, HSPA6, DNAJC12, STK10, NVL, MX1, LGR5, CA12,
CLGN, CSGALNACT1, H2AC6, SNHG32, DSP, CD55, GALC, SAT1, OLFM4, ATF3, DDIT3, SLC39A8, EIF1AY, ICAM2, TAC1, PYCARD, ODC1, PCP4, ACKR3, ISG15, ARHGEF10, CXCL1, PF4, ACP3, SNCA,
F12, RHOB, CXCL2, MT1G, CD69, SCUBE2, ALCAM, NEBL, ITM2C, UTP14A, COCH, MAL, CXCL3, BANK1, PRR7, ADM, LGALS13, CXADR, PENK, ACSM3, HSPB1, INHBA, CST7, GNG11, FCGR3B,
CD38, SERPINB6, IFIT1, CRISPLD2, ISG20, NKG7, NRIP3, STC1, MZB1, HMOX1, TFPI2, PGF, SLC30A1, UROD, SCGB2A2, LY75, HTATIP2, DEGS1, ZIC1, XPO7, CUTA, PIP5K1B, CD96, PLIN2, CRYM,
RGS3, KCNJ15, HEY1, S100A7, LY86, FKBP11, ARG1, RGS2, GRWD1, H1-2, IRF7, SLC39A4, CEP15, DERA, HSPA1A, RELB, SELE, SNAP25, SLAMF1, BTK, MFAP3L, KDM5D, CD300A, MMP10, ARAP2,
SLC2A1, RGS16, MYCL, PUF60, AGTR1, XK, NQO1, THBD, ROBO1, USP18, EVI2A, MNDA, LAMC2, RCAN1, SCGB1A1, BCL2A1, P4HA2, XCL1, MT1X, MT1F, IVNS1ABP, CYBA, DACH1, RAB38, GSTO1,
CYP1B1, TCIM, NPEPL1, IL7R, TKTL1, CXCR4, STEAP1, MAD1L1, NELL2, IL18RAP, S100A9, GREM1, DDX3Y, EMP2, H2BC12, BIRC3, MLPH, LBH, GPX1, PITPNC1, RTN1, MYB, MAPKAPK5, PPP1R15A, CDKN1A,
TAPBP, ITGA4, ALAS2, VAMP8, GPM6B, PTGS2, FTH1, UCP2, SARS1, LHPP, TIMM9, CDCA4, P4HA1, LXN, BASP1, IFI44L, RORA, CD48, CDH1, CRELD2, SYT1, CLIC1, TIMM22, ARL3, SLC5A6,
QPCT, MLF1, PLEKHB2, ATP6V0B, ATP2B1, EMP3, SPOCK1, UBR4, COX7A2L, ADAMTS1, MDK, TRIM8, BEX1, KLRK1, PLEKHB1, DCT, RAI2, EIF4E2, CCR7, CYTIP, GATA2, YARS1, ARPC4, GCLM, MT1M,
CMAHP, SESN1, HCK, UBXN1, LYRM4, DPEP1, STMN2, ZMIZ2, HBD, NAV3, CHAC1, DENND2D, GDF15, NBAS, AMMECR1, ZDHHC14, TNIP1, PDLIM4, DNAJB2, PARP8, TSPYL5, KLK3, HPCAL1, ZNF432, TXNL4B

Link: https://ncbi.nlm.nih.gov/gene/1503
